# LJP005 MCF10A 3H-YM-201636-10

Organism: Homo sapiens
Source: Enrichr library LINCS L1000 Chem Pert
Set type: genes differentially expressed after treatment with a drug or compound
Resource: https://clue.io/

Up-regulated or higher (42):
- ANXA5 (annexin A5)
- ASS1 (argininosuccinate synthase 1)
- BNIP3L (BCL2 interacting protein 3 like)
- CBLB (Cbl proto-oncogene B)
- CCNG2 (cyclin G2)
- CD24 (CD24 molecule)
- CDKN1B (cyclin dependent kinase inhibitor 1B)
- CITED2 (Cbp/p300 interacting transactivator with ED-rich tail 2)
- CXCL13 (C-X-C motif chemokine ligand 13)
- CXCL14 (C-X-C motif chemokine ligand 14)
- DEPP1 (DEPP autophagy regulator 1)
- EFEMP1 (EGF-like fibulin extracellular matrix protein 1)
- GJA1 (gap junction protein alpha 1)
- GPM6B (glycoprotein M6B)
- GPX4 (glutathione peroxidase 4)
- HBP1 (HMG-box transcription factor 1)
- HERPUD1 (homocysteine inducible ER protein with ubiquitin like domain 1)
- HMOX1 (heme oxygenase 1)
- ID2 (inhibitor of DNA binding 2)
- IKBKE (inhibitor of nuclear factor kappa B kinase subunit epsilon)
- LPL (lipoprotein lipase)
- MXI1 (MAX interactor 1, dimerization protein)
- NEAT1 (nuclear paraspeckle assembly transcript 1)
- PDCD4 (programmed cell death 4)
- PLAAT3 (phospholipase A and acyltransferase 3)
- PPIB (peptidylprolyl isomerase B)
- PSENEN (presenilin enhancer, gamma-secretase subunit)
- PSPH (phosphoserine phosphatase)
- RGS1 (regulator of G protein signaling 1)
- RGS2 (regulator of G protein signaling 2)
- RPS27L (ribosomal protein S27 like)
- SFRP1 (secreted frizzled related protein 1)
- SPIB (Spi-B transcription factor)
- SYNM (synemin)
- TCTN1 (tectonic family member 1)
- TLE1 (TLE family member 1, transcriptional corepressor)
- TNFSF10 (TNF superfamily member 10)
- TOB1 (transducer of ERBB2, 1)
- TSC22D3 (TSC22 domain family member 3)
- TXNIP (thioredoxin interacting protein)
- VCAN (versican)
- ZNF217 (zinc finger protein 217)

Down-regulated or lower (48):
PHLDA2, MYLK, HIC2, CDC25A, ETS2, DNAJA1, SON, TIPARP, EXOSC4, NOP16, ALDH1A2, EDNRA, SERPINB2, DLC1, FUCA1, MAFF, DNAJB1, FASTKD5, SPRR3, AMD1, WT1, TPM4, TSC22D2, ROCK2, WFDC2,
RPIA, CD44, EMX2, HBEGF, JMJD6, GBP1, SLC47A1, CEACAM5, FOSL1, BAG2, YRDC, SCG5, ADRB2, GUCY1A1, HSPA1A, RRS1, CTSH, IER3, GNA15, GRWD1, DDX21, EGR1, TNFRSF21
